# BA-44-WG29_0.01uM

Organism: Homo sapiens
Source: Harmonizome dataset NIBR DRUG-seq U2OS MoA Box Gene Expression Profiles
Set type: drug perturbation
Association: gene-drug perturbation associations by differential expression of gene following drug perturbation
Measurement: gene expression by RNA-seq

Dose=0.01uM, Oxprenolol, beta-Adrenoceptor Antagonists targeting ADRB1, ADRB2 (Novartis, 4631)

Increased expression (3):
DDTL, TMEM258, RPL30

Link: https://pubchem.ncbi.nlm.nih.gov/compound/4631
